Organism: Homo sapiens
Source: Enrichr library LINCS L1000 Chem Pert
Set type: genes differentially expressed after treatment with a drug or compound
Resource: https://clue.io/

Up-regulated or higher (34):
ABAT ADGRE5 AFF1 AHSA1 B3GNT1 BAG3 CDK19 DLK1 ENPP2 FXR1 GLUL GNAL GPC3 HSP90B1 HSPA1A HSPA6 HSPA8 IDI1 KRT19 MAGED1 MSMB NEDD9 NEU1 PDZK1 PNMA8A
QPRT SERPINA5 SLC2A3 SLC39A6 SMAD3 SNX10 STC2 TNFRSF11B UPK1B

Down-regulated or lower (56):
SFN ANPEP IGFBP6 G0S2 ARAP2 PLAGL1 NQO1 MCM3 UBE3C PHLDA1 FABP5 AQP3 DAZAP1 DHFR CLC ALDH3A2 TGFB1I1 MFHAS1 CD36 LIMCH1 ANKRD36B ANXA3 EIF5A SELENBP1 CXCL14
S100A7 IER3 CA2 GADD45A RBP1 ZBTB18 FOSL1 CEP68 EREG MCM4 IER2 TGFBI FXYD5 CD9 PRSS3 ABCC3 PLCB3 MAP1B POLE2 GALE DPYSL3 OLFM4 NRIP1 CSTA LGALS3
IFRD2 JUNB S100A9 TPM1 POLR2E ITGA6

Set: LJP005 BT20 24H-NVP-AUY922-3.33
